CRCGN015_MCF10A.TP53.M_24H:O06
Homo sapiens, Harmonizome dataset Carcinogenome Chemical Perturbation Carcinogenicity Signatures

UnTrt perturbation at 24 h in MCF10A.TP53.M (Carcinogenome)

Set type: small molecule perturbation
Association: gene-small molecule perturbation associations by differential expression of gene following small molecule perturbation
Measurement: gene expression by L1000 assay

Increased expression (43):
- PPARG (peroxisome proliferator activated receptor gamma)
- TLR4 (toll like receptor 4)
- VGLL4 (vestigial like family member 4)
- LILRA6 (leukocyte immunoglobulin like receptor A6)
- SGCB (sarcoglycan beta)
- BMP4 (bone morphogenetic protein 4)
- PPP2R5E (protein phosphatase 2 regulatory subunit B'epsilon)
- PHC2 (polyhomeotic homolog 2)
- GARRE1 (granule associated Rac and RHOG effector 1)
- CLN6 (CLN6 transmembrane ER protein)
- UBE2D1 (ubiquitin conjugating enzyme E2 D1)
- HBB (hemoglobin subunit beta)
- C5AR1 (complement C5a receptor 1)
- ATG7 (autophagy related 7)
- CHN1 (chimerin 1)
- CLEC7A (C-type lectin domain containing 7A)
- MMP1 (matrix metallopeptidase 1)
- WIF1 (Wnt inhibitory factor 1)
- BRIX1 (biogenesis of ribosomes BRX1)
- CLEC4A (C-type lectin domain family 4 member A)
- AOAH (acyloxyacyl hydrolase)
- YIPF5 (Yip1 domain family member 5)
- SLC35A3 (solute carrier family 35 member A3)
- TUT7 (terminal uridylyl transferase 7)
- FPR2 (formyl peptide receptor 2)
- PLP2 (proteolipid protein 2)
- GFRA1 (GDNF family receptor alpha 1)
- HIGD1B (HIG1 hypoxia inducible domain family member 1B)
- MARCHF1 (membrane associated ring-CH-type finger 1)
- MRPL17 (mitochondrial ribosomal protein L17)
- MS4A4A (membrane spanning 4-domains A4A)
- SERPINA1 (serpin family A member 1)
- HACD3 (3-hydroxyacyl-CoA dehydratase 3)
- GALNT14 (polypeptide N-acetylgalactosaminyltransferase 14)
- COPS7A (COP9 signalosome subunit 7A)
- S100A2 (S100 calcium binding protein A2)
- TLR8 (toll like receptor 8)
- PRR7 (proline rich 7, synaptic)
- EVI2B (ecotropic viral integration site 2B)
- PTPRJ (protein tyrosine phosphatase receptor type J)
- HSD17B3 (hydroxysteroid 17-beta dehydrogenase 3)
- LAPTM4A (lysosomal protein transmembrane 4 alpha)
- PTPRN2 (protein tyrosine phosphatase receptor type N2)

Decreased expression (38):
- DNM1L (dynamin 1L)
- YARS2 (tyrosyl-tRNA synthetase 2)
- PUF60 (poly(U) binding splicing factor 60)
- CDK2 (cyclin dependent kinase 2)
- SCYL3 (SCY1 like pseudokinase 3)
- IARS2 (isoleucyl-tRNA synthetase 2, mitochondrial)
- G3BP1 (G3BP stress granule assembly factor 1)
- SNCA (synuclein alpha)
- KIFAP3 (kinesin associated protein 3)
- ZNF7 (zinc finger protein 7)
- C1QBP (complement C1q binding protein)
- CAPN3 (calpain 3)
- VPS28 (VPS28 subunit of ESCRT-I)
- QPRT (quinolinate phosphoribosyltransferase)
- SCRIB (scribble planar cell polarity protein)
- TYR (tyrosinase)
- NISCH (nischarin)
- PIK3C2B (phosphatidylinositol-4-phosphate 3-kinase catalytic subunit type 2 beta)
- RSRC2 (arginine and serine rich coiled-coil 2)
- SS18L1 (SS18L1 subunit of BAF chromatin remodeling complex)
- MLANA (melan-A)
- GPR143 (G protein-coupled receptor 143)
- POLG2 (DNA polymerase gamma 2, accessory subunit)
- WDR12 (WD repeat domain 12)
- MAD1L1 (mitotic arrest deficient 1 like 1)
- CTC1 (CST telomere replication complex component 1)
- SLC45A2 (solute carrier family 45 member 2)
- SMYD3 (SET and MYND domain containing 3)
- CAPRIN2 (caprin family member 2)
- WASHC3 (WASH complex subunit 3)
- HMBOX1 (homeobox containing 1)
- WDR47 (WD repeat domain 47)
- R3HDM2 (R3H domain containing 2)
- NDE1 (nudE neurodevelopment protein 1)
- ALDH7A1 (aldehyde dehydrogenase 7 family member A1)
- TENM4 (teneurin transmembrane protein 4)
- WDR26 (WD repeat domain 26)
- OCA2 (OCA2 melanosomal transmembrane protein)
